# Up-regulated Genes In Hippocampus Of Foxp1 KO Vs WT Mice GSE62718

Organism: Mus musculus
Source: Enrichr library HDSigDB Mouse 2021
Set type: gene signatures collected for Huntington's disease research
Resource: https://www.hdinhd.org/

Genes (981):
C1ql1, Tmie, Pcsk1, Kazn, Arhgap25, Anxa2, Sptbn5, Atp2b4, Ripk4, Glipr2, Plxdc2, Tenm1, Zfhx3, Ankrd66, Ccr9, Id4, Slc7a11, Fgf12, Hdc, Ngfr, Naaa, Col6a6, L3mbtl3, Acer2, Rrad,
Atp2a3, Ttc16, Slc8a3, Lrrc9, Map10, Kcnh6, Rflna, Arhgap18, Vnn1, Tep1, Grid2, Fndc9, Tmem163, Arhgef38, Calb2, Rit2, Bex6, Hjv, Rgs20, Plxna3, Tgm2, Cfap206, Cul7, Patj, Chrna9,
Rnf207, Lif, Tmem158, Col15a1, Dlx2, Map3k20, Tex14, Ccdc190, Rbm20, Abat, Prokr2, Dpp10, Kank4, Lrrtm3, Olig1, Tmem268, Mttp, Spata18, Ttc39a, Smoc1, Ankrd44, Terb1, Cpa6, Nkapl, Ccer2,
Adgrd1, Pld5, Arhgap42, Crb1, Kcnj12, Peg10, Rdm1, Col27a1, Dnah10, Stxbp4, Mks1, Npas2, Prom2, Fam107a, Rexo5, Cuedc1, Gtf2ird1, Tnfrsf18, Ptpdc1, Gng4, Ankfn1, Tnfrsf1b, Slc24a4, Dnah5, Tbc1d2b,
Slc20a2, Rps6ka2, Otof, Cfap57, Ntrk2, Cfap74, Gabre, Gap43, Acap1, Olfml2a, Usp6nl, Slc37a1, Agtr2, Gpr21, Mthfd2, Nwd1, Srgap1, Slc16a11, Slc38a1, Rassf4, Mboat7, Elapor2, Frmpd3, Castor1, L3hypdh,
Itfg2, Hydin, Nme9, Apold1, Htr1b, Kcnt1, Fgd5, Clec3b, Dipk2a, Slc25a34, Ankrd34b, Msi1, Gck, Spsb2, Pm20d1, Fads2, Fgf3, Asb14, Itpkb, Ssh1, Sntb1, Lzts1, Tmem182, Agbl3, Cdc42ep3,
Evpl, Ndnf, Serpine2, Ccdc180, Pcdhgb7, Tmem132c, Cntn4, Neu2, Dner, Lingo2, Sspn, Esyt3, Gpr179, Fsbp, Chsy3, Asic1, Nap1l5, Galnt15, Alms1, Glb1l3, Lrrc36, Xpr1, Cfap299, Megf11, Slc9a5,
Adra2a, Glra3, C4b, Rgs2, Gpr139, Ntn1, Dpysl5, Obsl1, Chml, Gabra3, Katnal2, Inafm2, Pdzd2, Ankrd55, Hmgb3, Rims3, Frmd3, Tekt2, Mapk15, Cdh7, Cdhr3, Lpar2, Disp1, Igsf10, Selenbp1,
Cfap77, Irx5, Hyi, Rtl8a, Etnppl, Scn9a, Cfap157, Postn, Ankrd63, Parp14, Plcd4, Pcdh18, Dgkk, Mrap2, Adamts16, Tmem116, Cthrc1, Acvr2b, Adhfe1, Hs6st2, Megf6, Nkx2-1, Ass1, Eno4, Mdk,
Ghr, Meltf, Smurf2, Tprkb, P2ry1, Tm6sf1, Isl1, Sox13, Ttll10, Prkcd, Rassf8, Slc25a21, Palld, Ctxn2, Nbeal2, Fem1c, Dock10, Slc1a5, Enkur, Trim66, Grik3, Rtl5, Slc16a3, Asb4, Hsf4,
Ankrd34c, Rgs3, Iqcg, Fat1, Ptch1, Pmfbp1, Adgrv1, Tmsb10, Osbpl9, Zfp92, Rtl1, Slc32a1, Thrb, Tec, Avpr1a, Fbn2, Notch4, Ece2, Trhr, Drc3, Rftn1, Magi1, Galnt10, Tmem51, Spp1,
Anxa5, Edaradd, Heg1, Cxcl14, Dnah1, Palmd, Trmt9b, Ubxn10, Pbx4, Zcchc12, Itpr3, Plekha6, Drc1, Chrna10, Marchf3, Grin2d, Synm, Ano7, Proca1, Lhfpl5, Ntn4, Il13ra1, Ldb2, Ccdc81, Iqch,
Onecut3, Togaram2, Tmem132e, Cxcl5, Timp3, Mgst1, Dach2, Trim26, Amz1, Lrrc23, Pde1c, Sncg, Gpsm1, Sp9, Kif9, Dlx1, Dapk2, Prkar2b, Btbd16, Dglucy, Fign, Kcnh5, Bbox1, Pcgf5, Slc6a11,
Lrguk, Ndn, Pnoc, Pag1, Osbpl7, Slc39a12, Epha2, Enpp1, Epb41l4b, Cpne5, Kcnh2, Fut4, Kynu, Slitrk6, Tenm3, Map3k1, Crocc2, Ano2, Gad1, Tacr1, Eci1, Mns1, Dact1, Tshz2, Meis2,
Mdh1b, Itih3, Mybl1, Ifit3, Mob3b, Opn4, Igsf1, Retsat, Cited1, Bmp2, Msln, Bsx, Sorcs1, Plcxd1, Cntn6, Scn5a, Cartpt, Cbln1, Irs4, Hcn4, Ntng1, Atg9b, Bnip5, Dll1, Lin7a,
Adamtsl1, Gnal, Pax6, Col9a1, Arl6, Baiap3, Slc17a6, Avp, Itih5, Vwc2, Tro, Adam18, Cckar, Casz1, Tmem130, Adra2b, Trpc7, Dnm3, Fhl1, Cimap1b, Rsad2, Cpa2, Vat1, Cdcp1, Igsf3,
Chrne, Ubxn11, Lhx1, Necab1, Trpc4, Amotl1, Stox1, Cdc14a, Cmtm8, Zfhx4, Slc25a45, Slc22a3, Pnma3, Nat8f6, Pgm5, Spon1, Gpat3, Fam184a, Sema3a, Gprasp2, Ahi1, Slc7a3, Cdh6, Stk36, Tekt3,
Rcan2, Rgs10, Tmem26, Gaa, Cfap47, Cep126, Zc2hc1c, Sv2c, Cfap46, Dnah2, Cgn, Lypd1, Cdh22, A4galt, Fgf17, Cdh18, Nts, Usp51, Has1, Lfng, Alk, Zic4, B3gnt7, Tmem91, Tspan6,
Slc14a2, Dthd1, Lrrc17, Dnai1, Zpbp, Akap9, Col2a1, Grb10, Grip2, Tppp3, Fstl1, Gpc3, Glra4, Patl2, Sytl5, Agtrap, Brinp3, Pik3c2g, Pklr, Epb41l4a, Rbpms, Odad3, Fam111a, Frem3, Ubap1l,
Calcr, Lhx5, Nxph1, Dcx, Pnck, Ngb, Plekha7, Calr3, Myo18b, Aanat, Rhof, Bnc2, Atp6v1c2, Dusp26, Ttll8, Hs3st5, Fhod3, Barhl2, Plppr3, Spats2l, Rspo1, Sik1, Glp1r, Pcdhgb6, Susd2,
Ccdc163, Arhgdib, Ddo, Ptpn5, Snx8, Egln3, Gdpd2, Htr7, Plcb4, Hmgcs2, Slc25a13, Meg3, Shd, Saxo4, Htr2c, Kif27, Fam149a, Vill, Sox2, Ampd3, Kcng3, Adcy7, Grid2ip, Aldh3b2, Drc12,
Sh3pxd2b, Cftr, Mtcl2, Dctd, Elmo1, Zic3, Nrsn2, Arhgef16, Rasa4, Emilin2, P2rx4, Stat5b, Mab21l1, Apeh, Fmo1, Tex9, Usp13, Vsig10, Plch1, Zbtb7c, Col23a1, Nek10, Sec31b, Grtp1, Vsig10l,
Tcerg1l, Usp35, Slc18a2, Agbl5, Htra3, Zar1, Tox, Insyn2b, Glce, Wdr6, Klhdc8a, Fzd1, Cdk18, Vax1, Fgd6, Adgrg1, Pbx3, Nxn, Pard6g, Pdgfc, Prdm16, Ptn, Efcab12, Minar2, Prdx4,
Chrm2, Timp2, Spef2, Prkacb, Cdkl4, Kcnip1, Prrx1, Astn2, Zan, Pcsk6, Mlc1, Il17rd, Ccdc85c, Col18a1, F2rl2, Erich3, Ccdc170, Ptch2, Dleu7, Ehd4, Impact, Prr5, Nid1, Pkd2l1, Stac,
Dhrs13, Ano1, Ccdc187, Cngb1, Plaat1, P2rx5, Ccdc121rt2, Elf5, Angptl4, Ppm1m, Sfrp2, Prtn3, Grk5, Mtss1, Luzp2, Rec8, Hipk2, Nynrin, Msi2, Map3k19, Pgrmc1, Lrrc71, Resp18, Tmem212, Ret,
Gal, Iqank1, Upb1, Mtus1, Gabrg3, Myo10, N4bp2, Rab36, Meis1, Tert, Pi16, Hpgds, Afmid, Tmem231, Proser3, Sema4c, Lrrc74b, S100a10, Ptpn13, Vwc2l, Chadl, Ism2, Zic5, Nrg1, Pitpnm3,
Scnn1a, Cacna1g, Klhl38, Cfap54, Plce1, Pdxk, Scx, Igfbpl1, Ccdc89, Ecel1, Ccdc30, Ltk, Ccdc40, Pld6, Samd14, Gnb4, Elfn1, Khdrbs2, Dlx5, Trpc3, Epha10, Clcn5, Ttc28, Fam216b, Rps6ka6,
Dnah12, Spint1, Creld2, Gfra2, Pde3a, Cmtm4, Pygm, Fam89a, Fbxo17, Musk, Dmrta1, Sox9, Epb41l5, Exoc3l4, Sgsm1, Spata17, Aifm2, Flrt1, Tcfl5, Sstr5, Sft2d2, Ak7, Gabrq, Tmem253, Rcn1,
Tnfsf13, Drd3, Folh1, Asb16, Cdh13, Adcyap1r1, Radil, Styk1, Cux1, Traf1, Fnbp1l, Acsm5, Cd320, Gabrg1, Heph, Phactr2, Farp1, Gstt1, Unc5b, Zfand4, Mertk, Spa17, Thbs4, Sema4g, Cfap70,
Atp10a, Tfcp2l1, Ehhadh, Rpp25, Nuf2, Rnf144b, Gpr4, St8sia2, Fgf1, Kcnmb1, Eomes, Lrch4, Adamts18, Vstm2l, Slc12a8, Drc10, Lrrc1, Shc3, Scarf2, Gask1a, Cry1, Cnpy1, Srebf1, Cdkn1a, Ttc29,
Cldn19, Dnah3, Usp29, Sema6d, Tmem47, Saxo2, Gad2, Dsc2, Cpxm2, Lars2, Klhdc8b, Zdbf2, Pdzd7, Spag17, Rnf152, Crygn, Cds1, Sox3, Slc35g2, Grm4, Sfmbt2, Pde9a, Bex1, Rhov, Rgs22,
Gbx1, Zic1, Por, Wnt8b, Ebf3, Klf12, Ptgfrn, Myh7, Camk2d, Rbms3, Ccdc166, Paqr5, Tbl1x, Grik1, Galnt13, Myb, Nup62cl, Kncn, Idh2, Ankrd50, Qpct, Sost, Ahnak, Myt1, Lin28b,
Ptchd1, Tmem255a, Scn10a, Col5a3, Clic4, Lrrc2, Mycbpap, Npffr1, Efnb3, Atp6ap1l, Aard, Nog, Lama3, Mctp2, Hspa12b, Met, Rnd2, Crybg3, Gcnt4, Spag4, Sdc2, Cacng5, Cacna2d2, Nrip2, Lpar3,
Cdh19, Hrh1, Rasef, Cfap161, Nr2c1, Fhdc1, Sall3, Cimip2b, Sema3f, Gkap1, Cacng4, Nipal2, Kcnn3, Dnai4, Cdh4, Zkscan7, Efna5, Slc1a3, Fam217a, Ppil6, Dbi, Mamdc2, Chodl, Pipox, Isyna1,
Ppp1r26, Lemd1, Gpx3, Col9a2, Pms2, Plpp4, Ttll3, Thbs2, Pgap1, Gstt2, Kcnj5, Chd6, Tm4sf1, Sox1, Pcdh15, Mid2, Slc10a4, Hap1, Tyro3, Cxxc4, Phex, Ppp1r36, Sncaip, Arhgap6, Uncx,
Sesn3, Dlx6, Ccdc141, Cables1, Nhs, Fibin, Mmp15, Akap12, Cfap69, Rarres2, Col25a1, Chn2, Dnai2, Gcnt1, Tspan33, Peg3, Chrdl1, Hey2, Rcan3, Cfap300, Rhpn1, Glra1, Drc2, Glra2, Drc5,
Gpr101, Drc8, Ddr2, Cavin1, Unc13c, Gpr55, Dmrtb1, Gpr153, Ptprt, Cit, Nms, Arl4a, Rbms1, Nova1, Gfra1, Meig1, Adrb3, Rassf9, Tpd52l1, Hs3st2, Oprm1, Lama1, Got1l1, Adgrl2, Tmem67,
Ap1s2, Ccdc146, Cemip2, Ednrb, Arhgap36, Ccdc39, Dusp2, Arhgef40, Cxcl16, Grm8, Sp8, Slc35f1, Pold4, Pgbd1, Prkg2, Tmc4, Bcl2, Mrgpre, Eps8, Ikbip, Foxr2, Magel2, Col26a1, Cacna1s, Far2,
Pcdh11x, Papln, Klhl13, Zic2, Whrn, Ccdc15, Armc3, Dock7, Selenov, Trpm8, Pmch, Thrsp, Mir100hg, Bean1, Galr1, Tox2, Dlec1, Ccdc192, Fbxl13, Dlk1, Ripor2, Ctxn3, Kcna5, Ccr10, Spata13,
Il12rb1, Rassf10, Pcsk4, Cdhr4, Isoc1, Rapgef3

Study: GSE62718
